Organism: Mus musculus
Source: Enrichr library HDSigDB Mouse 2021
Set type: gene signatures collected for Huntington's disease research
Resource: https://www.hdinhd.org/

Genes (366):
Abcc1, Abcc5, Acbd4, Actb, Adgra2, Akap8l, Aldh18a1, Amdhd2, Anxa3, App, Ar, Arf1, Arhgdig, Arih2, Arrb1, Arrb2, Asns, Atf2, Atp6v1b1, Atp8b2, Atxn1, B2m, Bag3, Bcat1, Birc3,
Bmyc, Brsk2, Bscl2, C1qbp, Calm3, Canx, Capn2, Casp7, Cbx4, Cbx8, Ccng2, Cct7, Cdc42, Cdc5lrt1, Cdc73, Cdk2, Cdk9, Cdr2l, Cfl2, Cftr, Chd3, Chka, Chuk, Cited2, Clcn3,
Cltc, Cnn2, Col7a1, Copb1, Cope, Copg1, Cops5, Cpe, Creb1, Crebbp, Crk, Csnk2b, Csrnp1, Ctnnb1, Cul1, Cul2, Cul3, Cul5, Cwc27, Cyp4b1, Dctn2, Dda1, Ddx17, Dennd5a, Dhcr7,
Disc1, Dusp16, Dusp3, Dync1i2, Dync1li1, Dync1li2, Dynlrb1, E2f1, Ect2, Eef1a1, Eef1g, Egfr, Egr1, Ehd1, Eif1b, Eif3c, Eif3d, Eif3e, Eif3f, Eif3k, Eif4a2, Eif6, Elavl1, Eno1b, Epb41l3,
Erh, Esd, Esr1, Ewsr1, Ezh2, Fasn, Fbxw9, Fchsd2, Flna, Fn1, Gadd45a, Gap43, Gja1, Gnpnat1, Gopc, Gps1, Grb2, Gsk3b, Gtf2f1, Hax1, Hdac1, Hdac2, Hdac4, Hdac5, Hif1a,
Hnf4a, Hnrnpa2b1, Hnrnpf, Hsd3b7, Hsp90aa1, Hsp90ab1, Hspa5, Hspa8, Hspb1, Hspb8, Icam1, Ifrd1, Igf2bp1, Ikbke, Ikbkg, Il1a, Il7r, Ilf3, Ilk, Ipo5, Isg15, Itga4, Itpk1, Itsn2, Kat5,
Kctd6, Lamc2, Leo1, Lig4, Lims1, Lman1, Lmbrd1, Lmnb1, Lonrf3, Lsm1, Madd, Map1lc3a, Map3k3, Mapk1, Mapk10, Mapk14, Mapk4, Med31, Mlh1, Mms19, Mob1a, Mob4, Msmo1, Mvd, Myh9,
Myl12b, Myl6, Nagk, Napb, Ncf1, Nck1, Nedd4l, Nek2, Nes, Nfil3, Nfkb2, Nfu1, Nin, Nmrk1, Noa1, Nr3c1, Nrip2, Ola1, Onecut1, Pafah1b1, Pak1, Pam, Pan2, Panx1, Papola,
Pawr, Paxip1, Pdcd10, Pdia3, Pdlim7, Pdpk1, Pfdn1, Pfkp, Pfn2, Phc1, Phc2, Pi4k2a, Pidd1, Plaur, Pnpla8, Ppfia3, Ppm1a, Ppp1ca, Ppp1cc, Ppp2ca, Ppp2r5b, Prkaa1, Prkaca, Prkcz, Prkdc,
Prkn, Prmt1, Prom1, Psap, Psma6, Psma7, Psmb5, Psmc4, Psmc5, Psmd1, Psmd2, Psph, Ptk2, Ptk2b, Ptprf, Ptprn, Ptprs, Pus1, Pxn, Pym1, Rab5a, Rabgap1, Rabgap1l, Rabggta, Rad23a,
Ranbp9, Rbbp7, Rbx1, Rela, Rftn1, Rhoa, Rhot2, Rhou, Rin1, Rpa1, Rpl10-ps3, Rpl24, Rpl27a, Rpl4, Rpl7, Rpl9, Rplp0, Rps10, Rps13, Rps15a, Rps23, Rps28, Rps29, Rps3, Rps6kl1,
Rps7, Rps9, Rpsa, Rraga, Ryk, Sat1, Sbf1, Sec61a2, Serbp1, Serpinf1, Sf3a1, Sf3a2, Sf3b3, Sgta, Sh3bp4, Shmt2, Sirt1, Sirt3, Sirt7, Slc12a4, Slc7a3, Smad2, Smim3, Smurf1, Snap29,
Snrnp200, Snw1, Sp1, Sp3, Spred3, Sptbn1, Sptbn4, Srrm1, Srrm2, Ss18l2, Stat1, Stk38l, Sumo2, Syt11, Syt4, Syvn1, Tbp, Tcea1, Tcf25, Terf1, Tgfb1i1, Thyn1, Tmed10, Tnfaip3, Tnfrsf10b,
Tnfrsf1a, Tpm1, Tpm2, Tpm4, Traf6, Trio, Trmt1, Tsc2, Tsg101, Txn2, Txndc17, Txnrd1, Ubc, Ubd, Ube2i, Ubl4a, Ubqln4, Ufsp2, Ugp2, Use1, Vamp4, Vbp1, Vcam1, Vcl, Vcp,
Vhl, Vkorc1, Vti1b, Wdr1, Xpo7, Xrcc5, Xrcc6, Ybx1, Ywhab, Ywhae, Ywhah, Ywhaq, Ywhaz, Yy1, Zfand5, Zwint

Gene set: Genes Up-Regulated In Neuro2a Htt25Q-ni Vs Htt72Q-ni Vs Htt72Q-i: Transcriptional Signature 2 PMID28743452
Study: PMID:28743452
